CD99
Homo sapiens, Harmonizome dataset CM4AI KOLF21J CRISPRi Gene Perturbation Atlas

CD99 molecule. The protein encoded by this gene is a cell surface glycoprotein involved in leukocyte migration, T-cell adhesion, ganglioside GM1 and transmembrane protein transport, and T-cell death by a caspase-independent pathway. In addition, the encoded protein may have the ability to rearrange the actin cytoskeleton and may also act as an oncosuppressor in osteosarcoma. Cyclophilin A binds to CD99 and may act as a signaling regulator of CD99. This gene is found in the pseudoautosomal region of chromosomes X and Y and escapes X-chromosome inactivation. Three transcript variants encoding different isoforms have been found for this gene. [provided by RefSeq, Apr 2013] (NCBI Entrez Gene Database, 4267)

Set type: gene perturbation
Association: gene-gene perturbation associations by differential expression of gene A following perturbation of gene B
Measurement: gene expression by RNA-seq

Increased expression (226):
P2RX1, SOST, ZNF726, SCEL, SLC22A16, CD160, TEX11, F11, CFAP74, SYCP3, DERPC, FLACC1, SLC17A7, MFSD6L, B3GNT4, TSPAN19, NPIPA8, LDLRAD2, TMEM273, AZGP1, CABLES1, ROBO4, PCDHGB3, VSTM2A, MFF,
KRT23, HES3, TMEM151A, PRICKLE4, CABP4, TRIM15, FUCA2, ADRB2, RXFP1, FOXA2, IL22RA1, PERM1, OR2AG1, DLX4, CX3CR1, CCDC38, NUDT18, GMNC, SHE, S100A5, IDUA, ICOS, SPNS2, TMEM217, C9orf152,
CCL5, GPR25, MTERF4, SLC39A5, HAUS2, ADGB, SLC2A13, TNFRSF9, RPL3L, MYO16, SLC26A1, LY6S, LMNTD2, SLC25A6, WDR64, ASB5, FOXC1, GPR37L1, GCSAM, GATA4, OR7D2, TBC1D3B, MGAT4D, PCDHGA9, LINC02268,
RBM33-DT, MDFIC2, ARMH1, ARMH2, MINAR2, SMIM38, MYOCOS, GMCL2, LEKR1, MLANA, SDR16C5, TMEM229A, ZNF98, COX4I2, HLF, TLR7, ZACN, NYAP2, SLC6A1, SLC6A2, PCDHA7, LTBP2, EDAR, OR10AG1, ABHD15,
PGLYRP2, TMEM179, PRR4, MIP, LRIT3, MEOX2, OR2J1, JTB, LGALS2, FCN3, CLIC5, SHOX2, EDN3, EFCAB9, CXCR5, CTAGE9, KLF4, TLL1, ADAM8, SECISBP2L, GNA15, FNDC1, CYBB, GNG8, NBPF9,
GBA3, PMP2, PRF1, GSDMA, PCDHGB2, CCDC158, C11orf16, APOC4, APBB1, ZNF512, KLC2, DLX3, OTOP2, UBXN10, MYLK2, GPC1, FBXO15, GOLGA8M, NTN5, GSTA1, MORN5, DRD2, VWA3A, RGCC, ZNF366,
COL6A5, PCDHA13, LRRC18, FGR, ITGB2, GOLGA8R, TOPAZ1, TSHZ1, POPDC2, FOXB2, NLRP8, TMEM215, KCNK18, CYP3A43, TMPRSS13, MAGEA10, LRRC31, ASCL5, PPIP5K2, ETV2, CRYAA, OIT3, HIRIP3, KRTAP5-2, MYL7,
CYP4B1, ZC2HC1B, APOA5, RTN4RL1, AMER2, PLGLB1, CARD6, LPAR5, MT1M, NPAS4, SLFN12L, KCNJ15, TMIGD2, TRPM8, TRPM2, DMAC2L, ZNF114, VTI1B, NTNG2, KLHL10, SCLY, MCPH1, KLHL2, H1-1, SGCB,
CBR1, ZBTB44, QKI, CDK1, COL17A1, CNTD1, HPS4, HSD17B8, CDK20, SPNS1, B9D2, PAQR6, SARM1, GCLC, FAAP100, USP54, SLC1A1, MND1, RIOX1, FAM110B, AMOT, LAGE3, SLC8A2, HYAL2, LSM2,
ZDHHC1

Decreased expression (101):
- CD99 (CD99 molecule (Xg blood group))
- VWC2 (von Willebrand factor C domain containing 2)
- INHBE (inhibin subunit beta E)
- BHLHE41 (basic helix-loop-helix family member e41)
- CLEC4A (C-type lectin domain family 4 member A)
- NOS2 (nitric oxide synthase 2)
- ANAPC2 (anaphase promoting complex subunit 2)
- CCDC63 (coiled-coil domain containing 63)
- TUBA8 (tubulin alpha 8)
- SPATA32 (spermatogenesis associated 32)
- THAP6 (THAP domain containing 6)
- SPOCK1 (SPARC (osteonectin), cwcv and kazal like domains proteoglycan 1)
- KMT2E (lysine methyltransferase 2E (inactive))
- DTX3L (deltex E3 ubiquitin ligase 3L)
- MCM6 (minichromosome maintenance complex component 6)
- FAM221B (family with sequence similarity 221 member B)
- ELL3 (elongation factor for RNA polymerase II 3)
- ST8SIA4 (ST8 alpha-N-acetyl-neuraminide alpha-2,8-sialyltransferase 4)
- PCDHGA12 (protocadherin gamma subfamily A, 12)
- TRIB2 (tribbles pseudokinase 2)
- NWD2 (NACHT and WD repeat domain containing 2)
- TENM1 (teneurin transmembrane protein 1)
- CA7 (carbonic anhydrase 7)
- UBE2F (ubiquitin conjugating enzyme E2 F (putative))
- SGK2 (serum/glucocorticoid regulated kinase 2)
- LURAP1L (leucine rich adaptor protein 1 like)
- NOPCHAP1 (NOP protein chaperone 1)
- H2AJ (H2A.J histone)
- NRDC (nardilysin convertase)
- AP1G2 (adaptor related protein complex 1 subunit gamma 2)
- BST1 (bone marrow stromal cell antigen 1)
- NGEF (neuronal guanine nucleotide exchange factor)
- PAFAH2 (platelet activating factor acetylhydrolase 2)
- CLDN23 (claudin 23)
- MTSS1 (MTSS I-BAR domain containing 1)
- CREBZF (CREB/ATF bZIP transcription factor)
- LEF1 (lymphoid enhancer binding factor 1)
- NR1I3 (nuclear receptor subfamily 1 group I member 3)
- LDHAL6A (lactate dehydrogenase A like 6A)
- SNRPG (small nuclear ribonucleoprotein polypeptide G)
- KLHL32 (kelch like family member 32)
- NTRK2 (neurotrophic receptor tyrosine kinase 2)
- POFUT3 (protein O-fucosyltransferase 3)
- NPIPB12 (nuclear pore complex interacting protein family member B12)
- NLRP12 (NLR family pyrin domain containing 12)
- EBP (EBP cholestenol delta-isomerase)
- CD177 (CD177 molecule)
- ACADVL (acyl-CoA dehydrogenase very long chain)
- COL28A1 (collagen type XXVIII alpha 1 chain)
- EBF4 (EBF transcription factor 4)
- STON2 (stonin 2)
- GRK7 (G protein-coupled receptor kinase 7)
- PIH1D2 (PIH1 domain containing 2)
- KCNS1 (potassium voltage-gated channel modifier subfamily S member 1)
- ERICH6B (glutamate rich 6B)
- TNFRSF25 (TNF receptor superfamily member 25)
- PTDSS2 (phosphatidylserine synthase 2)
- SVOP (SV2 related protein)
- PXYLP1 (2-phosphoxylose phosphatase 1)
- IGSF10 (immunoglobulin superfamily member 10)
- EFCAB12 (EF-hand calcium binding domain 12)
- HLA-G (major histocompatibility complex, class I, G)
- LIME1 (Lck interacting transmembrane adaptor 1)
- PIAS2 (protein inhibitor of activated STAT 2)
- TGM2 (transglutaminase 2)
- POU5F2 (POU domain class 5, transcription factor 2)
- AGBL2 (AGBL carboxypeptidase 2)
- SHISA3 (shisa family member 3)
- TNMD (tenomodulin)
- GABPB1 (GA binding protein transcription factor subunit beta 1)
- GPR179 (G protein-coupled receptor 179)
- PSORS1C2 (psoriasis susceptibility 1 candidate 2)
- CFAP221 (cilia and flagella associated protein 221)
- ADCY4 (adenylate cyclase 4)
- JHY (junctional cadherin complex regulator)
- ARLN (allregulin)
- HMCN1 (hemicentin 1)
- CAMSAP3 (calmodulin regulated spectrin associated protein family member 3)
- HIKESHI (heat shock protein nuclear import factor hikeshi)
- ATG16L2 (autophagy related 16 like 2)
- PRXL2A (peroxiredoxin like 2A)
- ASCC3 (activating signal cointegrator 1 complex subunit 3)
- SIPA1L1 (signal induced proliferation associated 1 like 1)
- APLP1 (amyloid beta precursor like protein 1)
- EPC1 (enhancer of polycomb 1)
- WDR33 (WD repeat domain 33)
- TENT5B (terminal nucleotidyltransferase 5B)
- SLC27A4 (solute carrier family 27 member 4)
- CCK (cholecystokinin)
- CFAP53 (cilia and flagella associated protein 53)
- C10orf95 (chromosome 10 open reading frame 95)
- HROB (homologous recombination factor with OB-fold)
- PDCD2 (programmed cell death 2)
- AGAP9 (ArfGAP with GTPase domain, ankyrin repeat and PH domain 9)
- GAR1 (GAR1 ribonucleoprotein)
- SLC25A44 (solute carrier family 25 member 44)
- PGAP1 (post-GPI attachment to proteins inositol deacylase 1)
- PHYKPL (5-phosphohydroxy-L-lysine phospho-lyase)
- VRTN (vertebrae development associated)
- GNPAT (glyceronephosphate O-acyltransferase)
- IQANK1 (IQ motif and ankyrin repeat containing 1)
